Organism: Rattus norvegicus
Source: Enrichr library DrugMatrix
Set type: genes differentially expressed in rat or human cells and tissues after a compound
Resource: https://ntp.niehs.nih.gov/drugmatrix/

Up-regulated or higher (289):
Abat, Abcc6, Abhd14b, Abhd2, Acadl, Acadm, Acadvl, Acox1, Acox2, Acsl1, Adh1c, Adh4, Adi1, Adora3, Adtrp, Agt, Ak2, Ak3, Akr1a1, Akr1c14, Akr1d1, Aldh3a2, Aldh6a1, Amacr, Ammecr1l,
Anpep, Apoa1, Apoa5, Apoe, Araf, Arf5, Arl1, Asgr1, Asxl1, Atp5f1a, Atp5mc2, Babam2, Bri3, C13h1orf115, C1s, C3, C4bpa, C4bpb, C9, Ca3, Capn15, Cavin3, Cd36, Cdo1, Ceacam1,
Cebpa, Cfi, Chst10, Churc1, Clcn1, Cldn3, Cmc1, Cmpk1, Copa, Copz1, Coq10a, Cox7b, Cpne8, Cpq, Cpt1a, Csde1, Csrp1, Ctbp1, Ctsc, Ctsd, Cxcl12, Cxcl9, Cyp1a2, Cyp2a2, Cyp2e1,
Cyp2f4, Cyp4f6, Cyp7a1, Dab2ip, Dcxr, Depp1, Dhrs1, Dhrs3, Dhtkd1, Dio1, Dpys, Dynlt3, Echs1, Enpp2, Ephx1, Ergic1, Erlin1, Fabp1, Fabp7, Fads1, Fads2, Fah, Fbp1, Fbxw11, Fgb,
Fkbp1a, Fth1, Gabarap, Gc, Gch1, Ghdc, Gjb1, Glod5, Glul, Gne, Gnpnat1, Got2, Grhpr, Gsta2, Gstm1, Gstt3, Gucy1b2, Gys2, H1f0, Hadh, Hadhb, Hand1, Hao2, Hbp1, Herpud1,
Hibadh, HIST1H4B, Hnrnpf, Hoga1, Hsd17b2, Hsd17b6, Hsd3b7, Hspa5, Htra1, Il6st, Inhbe, Inmt, Isca1, Itih3, Itih4, Jade1, Kat2b, Kcna2, Kdelr1, Klf9, Klkb1, Lamp2, LOC100125365, Lrp1, Maf,
Masp2, Mgat4b, Micos10, Mmd2, Mmp2, Mpc1, Mpnd, Mpst, Mrpl14, Mrpl41, Mst1, Mtarc2, Mtch2, Mtpn, Myh9, Nek6, Nfib, Nherf1, Nit2, Nlgn2, Nptxr, Nr1d2, Nr1i2, Nrep, Nsdhl,
Oaf, P4hb, Pabir1, Pacc1, Papss1, Pcbp1, Pccb, Pcsk6, Pcyt2, Pdia3, Pdia4, Pdia5, Pdk2, Pef1, Perp, Pgrmc1, Plbd1, Plekhb1, Plg, Plpp3, Pmpca, Pon1, Popdc2, Ppif, Ppp2r1b,
Prdx1, Prlr, Prph, Psmb10, Ptpn11, Ptpn21, Pttg1ip, Pyroxd2, Rbis, Rdh7, Rfk, Rida, Rnase4, Rnd2, Rnf130, Rnh1, Scn4a, Scp2, Sdc2, Sds, Selenof, Selenop, Sephs2, Serp1, Serpina11,
Serpina3c, Serpina3m, Serpina3n, Serping1, Serpini2, Sf3b2, Shmt2, Skap2, Slc10a1, Slc22a18, Slc25a10, Slc25a30, Slc27a2, Slc2a2, Slc31a1, Slc37a4, Slc38a3, Slc39a8, Slc6a13, Slc6a18, Slco2b1, Smad5, Son, Sorbs1, Srd5a1,
Srsf5, Ssna1, Ssr1, St3gal6, Stac3, Stard10, Stard7, Stat1, Stat2, Stmp1, SULT1C1, Sult2a1, Tbce, Tm4sf4, Tmbim6, Tmed10, Tmed2, Tmem14c, Tmem176a, Tmem248, Tmem256, Tob2, Tpp1, Tram1, Tsc22d1,
Tspan12, Tst, Tyrobp, Ube2l6, Ubl3, Ung, Uso1, Usp18, Uxt, Vdac2, Vps51, Wbp2, Wdr83os, Zdhhc16

Down-regulated or lower (311):
Abcb11, Acaa2, Acsl4, Adamtsl4, Adh7, Adhfe1, Agpat2, Ahcy, Akap4, Alb, Anapc11, Ankrd13c, Aox1, Apcs, Apoa2, Apoc1, Apoo, Arl8b, As3mt, Tat, Atp1b1, Atp2b1, Atp5f1c, Atp5mc1, Atp5mc3,
Atp5pb, Atp6ap2, Atp6v0b, Avpr1a, Azgp1, Azi2, Baat, Banf1, Bcas2, Bckdhb, Bkgd, Bmal1, Bnip3l, Bola1, Bsg, Btbd1, Btf3, Bzw1, C5l1, Canx, Carhsp1, Ccdc47, Ccl22, Ccl6, Cd302,
Cd63, Cd74, Cdc50a, Cdkn1a, Cept1, Ces1e, Chka, Chordc1, Cib1, Cisd1, Clpx, Comt, Cox5a, Cox7a2l, Cp, Crat, Creg1, Cth, Cxcl1, Cxxc5, Cyb5a, Cyp2c11, Cyp2c6, Cyp3a18, Cyp3a23-3a1,
Cyp3a9, Degs1, Diaph1, Dlc1, Dmgdh, Dnaaf9, Dnaja2, Dnase2b, Dpyd, Dram2, Dusp3, Dynll2, Ebp, Eef1b2, Ehhadh, Ei24, Eif3h, Enc1, Enpp3, Ephx2, Ethe1, F5, Fbxo7, Fbxo9, Fetub,
Fmo3, Ftcd, G0s2, G6pc1, Gadd45a, Gamt, Gbe1, Gckr, Gda, Gk, Glyatl2, Gnmt, Gsta3, Gusb, Hacl1, Hal, Hmga2, Hmgn1, Hp, Hprt1, Hrg, Hsd17b10, Hsd17b12, HSD3B, Hspa8,
Hspe1, Icam1, Id3, Igfbp2, Igfbp3, Immt, Inpp5b, Insig2, Ip6k1, Ipo7, Irf1, Irf2bpl, Isca2, Jchain, Khk, Pnp, Kmo, Kynu, Lamtor2, Ldha, Ldhal1, Lgalsl, Lmbrd1, LOC120101643, LOC120102456,
LOC366772, LOC679725, Lyplal1, Map2k5, Mat1a, Mgst1, Mif, Mrpl28, Mrpl30, Mrps24, Mrps35, Mtarc1, Ndufb11, Ndufb7, Ndufb8, Ndufs7, Ndufv2, Net1, Nfe2l2, Nipsnap3a, Nit1, Nme2, Nnt, Nob1, Nop53,
Nop9, Npc2, Npm1, Nr1h4, Nudt4, Nudt7, Nupr1, Oplah, Os9, Osgin1, Pah, Park7, Parp16, Pbld1, Pcca, Pdk4, Pecr, Pemt, Pfdn5, Pfkfb1, Pgam1, Pgk1, Pgrmc2, Phlda3, Pkdcc,
Plbd2, Plpp2, Pmvk, Pnpla2, Pnrc1, Pold4, Pole4, Polg2, Ppp1r3c, Prdx4, Prodh2, Psma1, Psma6, Psmg1, Pts, Puf60, Pxmp2, Pxmp4, Rab17, Rab5if, Rack1, Rarres2, Rb1, Rbp1, Rcbtb2,
Rcl1, Rdh10, Rdh16, Reep6, Retsat, RGD1561181, RGD1565157, Rnaset2, Rnf10, Rnf8, Rpl10, Rpl10a, Rpl12, Rpl21, Rpl23, Rpl32, Rpl39, Rpl6, Rps11, Rps15, Rps17, Rps19, Rps20, Rps3a, Rps6,
Rps8, RT1-Da, Sar1b, Sc5d, Selenow, Serpina10, Serpind1, Sert1, Sigmar1, Slc16a1, Slc38a2, Smagp, Smim14, Smpd1, Snw1, Snx5, Sparc, Spp2, Sqor, Srrm2, Ssr2, Ssx2ip, Stbd1, Sts, Stt3b,
Sub1, Sult1a1, Sult1e1, Swi5, Tacr1, Tagln2, Taldo1, Tbca, Thap3, Timm8a1, Tmed9, Tmem11, Tmem147, Tmem183a, Tmem205, Tmem50a, Tmem53, Tmt1a, Tprg1l, Tpst2, Trap1, Trappc5, Tsku, Ttc19, Txn1,
Txnip, Ube2b, Ubqln1, Ugp2, UGT1A6, Uqcrh, Vdac3, Vkorc1, Wfdc2, Zfp36l1, Zfx

Gene list: 2378-Tetrachlorodibenzo-P-Dioxin-0.0007 mg/kg in CMC-Rat-Liver-91d
